Organism: Homo sapiens
Source: Harmonizome dataset CMAP Signatures of Differentially Expressed Genes for Small Molecules
Set type: small molecule perturbation
Association: gene-small molecule associations by differential expression of gene following small molecule perturbation
Measurement: gene expression by microarray

Increased expression (95):
CYP2D6, COX6A2, KRT23, GRM4, ZNF280B, WDR1, NMT1, XDH, FSD1, ITGB4, PRKCA, MBNL1, SLC12A8, OPCML, BPY2, HLCS, DRC3, SMAD1, IRF5, EPAS1, ACVR1B, SMC1A, PIGR, SLCO3A1, CMAHP,
INS, TMOD1, ADRB1, PLAC1, FXYD3, FARS2, FAM110B, SLCO2A1, VTCN1, SERHL2, RBP4, APP, ST3GAL4, GOLGA2P5, PDIA2, EPHB2, TAF6L, SULT4A1, SPRR2B, TRPM1, GPR161, SNAPC2, BLK, SLC22A7, LMOD1,
ACTR3B, PTHLH, NCKIPSD, PROS1, OCM2, ABAT, MYLK, BMP7, PTTG2, DGKE, PRKG2, CUL3, KIAA0087, PAPOLB, MS4A1, PTGER3, GSPT1, MNMIP1, GRAMD1B, RNF122, PDX1, AGXT, KLF5, CDK19, SCGB2A1,
DOCK5, ASPH, RB1, CCN6, CPB2, ARPP21, B4GALT1, OSGIN2, ONECUT2, TMPRSS4, LAMP1, SPATS2L, CSRP3, KCNA5, PDE4DIP, AP4S1, NEFM, ZNF695, PLD2, CBLIF

Decreased expression (96):
MYH4, CACNB4, GPR35, GNG4, ACP3, CEP15, ALDOAP2, SOX12, PHKG1, PFN2, STAG3L4, ZNF749, PGGT1B, KIAA0319L, MYBL1, COPG2IT1, XKR8, ARG1, ADGB, MAP6D1, ZFHX3, ZNF816, CCDC69, DPYS, HDAC7,
TAGLN3, POLH, SLC25A10, ZNF280A, H2AC14, HOXC10, MFSD11, UBQLN4, APBB1IP, HERC6, QSER1, H3C11, PRRG4, CYP7B1, SMPD2, TAGLN, SH2D3C, PLCB3, HNRNPA3P1, POM121, CEP295, RIBC2, CYP4F8, GUSBP3, HCG4,
DOLK, GABRP, KPTN, CAMKMT, PCDHGB6, ABCG2, C8orf44, KCNMB1, DYNC2H1, SLC10A3, ARHGAP10, TIMP2, MYO15A, ACTR8, GABRR2, IFT70A, IL12B, SCN5A, RNF19A, C14orf93, SCD5, SPATA20, SIGLEC15, CPN2, LOC57399,
SIT1, BHMT2, PLA2G7, CISH, PGAP4, PRB3, SYNDIG1, RCAN3, VHL, IFNA14, ZNF254, GABRA2, TAF15, RBFOX1, IGLL3P, CFAP69, C3orf18, NXPE3, C8A, PROX1, DAGLA

Set: nadolol-3020
